# Facilitates Epithelium-Specific Cox10 Renal GSE117681 1

Organism: Mus musculus
Source: Enrichr library RNAseq Automatic GEO Signatures Mouse
Set type: genes differentially expressed between conditions of a GEO RNA-seq study

Up-regulated or higher (250):
Tacstd2 Akr1b8 Emp2 Nipal2 C4b Chrnb1 F2r Slc66a3 Tgfb3 Tubb5 Ctxn1 Serpina3n Cdh3 C1qc Il36a Tmem43 Cd14 Neurl1a Grem2 Rcn1 Gc Serpina10 Pgd Mmp10 Col18a1
Smoc2 C1qtnf5 Bmp3 Tubb2b Cldn4 Cdk1 Mmp2 Ltbp2 Cd276 Mrc2 Vash2 Fn1 Atf5 Aurkb Fstl1 Ms4a6c Jpt1 Rgs16 Osmr Mcm5 Cfi Cyp27b1 Serpine1 Cdkn3 Ubd
Trem2 Rab31 Casp4 Mt2 Efhd2 Arl4c Lhfpl2 Col3a1 Anxa2 Rrad Grp Cp Birc3 Cbr3 Ces2e Col12a1 Aoc1 Gstm6 Ccdc80 Gpnmb Reg3g Cxcl17 Lgals3 Pltp Sting1
Ephx1 Clec4n Lyz2 Slc25a24 Mki67 Hp Cdc20 H2-DMb1 Spaca7 H2-K1 Pir Nfkbie Acta2 Krt18 Cnn2 Mxra7 Ncam1 Fxyd5 Eln Lrg1 Krt15 Panx1 Cdkn1a Vcam1 Pappa2
Nsg2 Plp2 Ccnb1 Edn1 Sult4a1 Prc1 Tnnt2 Sdc1 Ugt1a6a Acat3 Serpine2 Krt19 Clu Vim Mmp14 Mgp Cdca2 Lif Birc5 Gxylt2 Grem1 Pi16 Fgg Cfp Anxa1
Scara3 H2-DMa Sost Knstrn Rrm2 Aldh1a7 Trib3 Ca13 Itgam Pcsk9 Sparc C1qa Ugt1a10 C3ar1 Plekho1 Flna H2-DMb2 Tuba1a Slc34a2 Upk3a Ca15 Vat1 Il1rn Cd248 Cxcl16
Havcr1 Depdc1a H2-Ab1 Ifitm10 Pbk Myof Adgra1 Cdca3 Cd44 Mmp7 Steap1 Col1a1 Ctss H2-Eb1 Ckap2l Saa1 Itih4 Nrg1 Gpc3 Bex1 Tnfrsf12a Tubb2a Meltf Arhgap36 Ms4a6d
Ccna2 St6gal1 Pld4 Lpo Uhrf1 Tlr2 Mpeg1 Tceal3 Gsta1 Clca3a2 Lamc2 C3 Slc2a6 Spp1 B4galt2 Gpr176 Col10a1 Egr2 Sprr1a Ndc80 Niban1 Ramp2 Krt5 Nek6 Sfn
Hpcal4 Timp1 Golm1 Psrc1 Aph1c Relb C1qtnf6 Ccn1 Aldh1a1 Aard Pamr1 Hspb8 Fgb Col1a2 Ctsc Tpm4 Fbn1 Glipr2 Lbp Fga Loxl2 Racgap1 Cxcl5 Nqo1 Spns2
Lox Sox4 Cldn1 Emp3 Icam1 Itih3 Ugt1a9 Trpv6 Igfbp2 Ccl20 Marcksl1 Tagln Aldh1a2 Col15a1 Lig1 Phlda3 Anxa3 Tmsb10 Basp1 Clec4a2 Rgs19 Socs3 Arpc1b Lcn2 Tmem158

Down-regulated or lower (250):
0610030E20Rik, 4930556J24Rik, A1cf, A630076J17Rik, Aacs, Abhd14b, Acad10, Acad12, Acad9, Acadm, Acat1, Ace, Acsm1, Acsm5, Adhfe1, Afmid, Agps, Agtr1a, Aifm3, Akr1c14, Akr1d1, Aldh3b3, Anxa13, Apom, Arrb1,
Aspdh, Aspg, Ass1, Atp11a, AW549877, B4galt5, Bdh1, Brap, Btnl12, Btnl9, C1qtnf3, C8a, Ca9, Cacnb4, Cd55, Ces2b, Ces2h, Chordc1, Chpt1, Chrdl1, Chst3, Cmtm6, Corin, Cpeb3, Cpm,
Cpt1b, Crebl2, Csad, Cul9, Cyp2a4, Cyp2d12, Cyp51, D3Ertd751e, Dapk2, Ddo, Dixdc1, Dll4, Dnajc28, Dnajc6, Dnase1, Dock9, Dpep1, Dusp15, Ecm2, Ednrb, Ehd3, Ephb1, Erich6b, Esm1, Esrrg,
Etnppl, Fabp3, Fads6, Fam107a, Fgf1, Fhl1, Fnip2, Frmpd3, Gabbr1, Gabrb3, Gfm2, Ggct, Ghr, Gk, GM10040, Gm10052, Gm14226, Gm2011, Gm28437, Gm43158, Gm5093, Gm5537, Gm6300, Gpm6a, Gpx6,
H2-T27, Hapln1, Hecw2, Hipk2, Hmcn2, Hs6st2, Igfbp3, Igfbp5, Inmt, Irs1, Itih5, Ivd, Kap, Kcng1, Kcnj8, Kcnt1, Kdr, Kl, Klhl3, Lactb2, Lamc3, Ldc1, Lepr, Lin7a, Lmbrd2,
Lpgat1, Lpl, Lrrc15, Lrrc52, Lrrc66, Lrrk2, Lypla1, Macrod2, Map3k15, Map3k7cl, Masp2, Mccc1, Mcur1, Mdn1, Med14, Mep1b, Mfsd2a, Mpv17l, mt-Nd4l, mt-Nd5, Mturn, Mylk3, Myo5a, Nceh1, Ndrg2,
Neu2, Npr2, Nudt19, Nxpe3, Oxct1, Papss1, Pbld2, Pcsk6, Pdk3, Pdpr, Pecr, Peg3, Perm1, Phkb, Ppp1r1b, Proc, Prok1, Prom2, Prox1, Ptges3-ps, Pvalb, Pygl, Ranbp3l, Rap1gap, Rap1gap2,
Rdh5, Ren1, Rgl1, Rhov, Rhox6, Rnf24, Robo3, Rrm2b, Sap30, Cd36, Scrn3, Sec14l3, Sectm1b, Slc14a2, Slc16a14, Slc16a7, Slc17a3, Slc22a19, Slc22a26, Slc22a28, Slc22a30, Slc22a4, Slc22a7, Slc2a13, Slc30a2,
Slc33a1, Slc34a3, Slc39a8, Slc46a3, Slc5a3, Slc5a6, Slc60a1, Slc6a15, Slc9a8, Slc9d1, Slitrk6, Smarca2, Snx29, Spata31e3, Spats2l, St8sia1, Stxbp4, Sugct, Sypl2, Tcaim, Tef, Thrb, Tmem26, Tmem64, Tmem86a,
Tnfsf10, Tnn, Tpk1, Trpc1, Tsga10, Tyw3, Ubiad1, Ubxn10, Ubxn2b, Unc5c, Vegfa, Vill, Vipr1, Vps8, Vwa1, Vwa2, Wasf3, Wdfy2, Wfdc15b, Xylt1, Zbtb44, Zfp101, Zmat1, Znrf2, Zpld1

Study: GSE117681
